# RHOD

Organism: Homo sapiens
Source: Harmonizome dataset CM4AI KOLF21J CRISPRi Gene Perturbation Atlas
Set type: gene perturbation
Association: gene-gene perturbation associations by differential expression of gene A following perturbation of gene B
Measurement: gene expression by RNA-seq

ras homolog family member D. Ras homolog, or Rho, proteins interact with protein kinases and may serve as targets for activated GTPase. They play a critical role in muscle differentiation. The protein encoded by this gene binds GTP and is a member of the small GTPase superfamily. It is involved in endosome dynamics and reorganization of the actin cytoskeleton, and it may coordinate membrane transport with the function of the cytoskeleton. Two transcript variants encoding different isoforms have been found for this gene. [provided by RefSeq, Jul 2014] (NCBI Entrez Gene Database, 29984)

Increased expression (222):
NPIPB9, NTN5, PCDHA1, CFAP61, OAS3, CA9, F11, SCN10A, VWA5B2, CXCL16, NAV1, FAM209A, NPPC, RASL10A, MRLN, PCDHGA3, ARHGAP20, ZNF365, ERVV-2, CFHR3, COX8C, KLB, PPP1R3G, OR1C1, GAD1,
DPEP2, MEI4, BTAF1, MAP3K7CL, DNAJC5G, LRRD1, EGFLAM, HRH1, INHBB, SIX2, MS4A4A, ACVRL1, F2, HBZ, KRT72, ACOT12, MYBPC3, THSD1, NMUR2, HES2, GPAT2, SLC28A3, TACC3, NPPB, CELF3,
RNF133, TCHH, GSTM4, SKOR2, UBE2U, NRROS, RAPSN, ABCG5, CYP4A22, SPMAP2L, MIOX, FCMR, SPATA25, KCND3, UBE2QL1, ARL8A, ACE2, TOX3, CYLC2, C1QTNF9B, CIMIP2B, H3C14, SERTM2, TEX13C, TCIM,
TMEM271, CFAP65, SFTPA1, USH1G, LRRC70, PLEK2, PANX3, IRF5, FOXD1, RS1, CPNE6, RAET1G, ACR, GPR4, CHRD, DAO, SAA1, CCR4, CCR3, KLRF1, MYH13, TPTE, PPIL3, OR2AT4, XPNPEP2,
ZNF765, FZD7, OTC, PIH1D2, CRYBB3, CLRN3, CTAGE1, NANOGNB, KLF2, WFDC6, SLC6A17, LCT, SUPT20HL1, ZSCAN4, DHRS7C, HSPB9, CHRFAM7A, ESAM, MORC1, CABP1, NACAD, CCDC152, GFI1B, WNT7A, BCO1,
MS4A1, PSG9, DCT, HMGB4, DEFB135, REG1A, WNT10A, CNR2, TTC23, CFP, SLC38A3, TSPYL6, ZC3H12D, IL1A, CYP26B1, HRCT1, SIAH3, PLA1A, CYP24A1, ASTL, UTS2B, OCM, SLC36A3, FGF17, FITM1,
ALLC, C10orf90, ARGFX, LRRC31, OR56B1, CIB4, CGA, ITPKA, TGM3, SLC38A11, ANGPTL5, DDX53, ACKR1, ABCA10, SGCA, GHRH, NLRP3, TRPM8, OR14A2, AMER3, TRPM2, GPR12, RBM3, NDUFA8, USP15,
BET1, WIPI1, LEF1, COL11A2, BRF1, RBAK, PPFIBP2, IQSEC2, TRAF5, APBB1IP, IGSF22, C21orf91, RUVBL1, UBL3, TSPAN14, C1RL, PGLS, CARMIL1, TLK2, EEIG2, BAG2, SMS, MUC16, HTR3E, ATP2A2,
SPTSSB, MID1, GABRR1, COL4A4, ITIH2, RAB36, GUCY2F, PAG1, BCL3, PIPOX, CCT6A, TFAP2E, GGNBP2, SLC35A1, ENPP4, ZNF468, RPS6KA2, LRRC17, ATAD3C, RSPO4, DBI, C17orf58

Decreased expression (99):
XIRP2 FYB2 ADAM20 DRD4 GTF2A1L C1QL3 SLC25A34 IRF7 GDA PCDHB6 NAE1 WWC1 PARVA TICAM1 SCN4B ADAMTS1 MADCAM1 SNAI2 UMAD1 SACK1A SPATA22 TRPV5 TRPV3 CA1 ENTHD1
MEIOSIN ACBD5 P2RX2 GFRA3 SLC36A2 GREP1 ABCB1 SEC14L3 CDHR5 TSPAN16 SMIM45 HECA ASAH1 KANSL3 NPIPA2 LOC728743 IGSF5 GPM6B APOLD1 SRGAP1 H2AZ2 DUSP1 ZNF717 ENKD1 SPON1
PTPRB SNRK ZFP3 BMAL2 ZNF512B ADGRG2 ACSF2 FSAF1 PRRT1 MBNL3 HNRNPAB GIT2 CNTN3 TNFAIP2 TCEANC2 CBX3 PIAS2 ANKRD63 ZNF830 NTAN1 RPL8 MAZ MDK ATP8B4 DPAGT1
ZBTB46 ILF3 ASB2 HIC2 ZBTB7C TBPL1 SAR1A RPRD2 TULP3 RABEP2 C14orf93 RBM41 TMEM123 MRPS17 SLC25A17 EPC2 SAMD8 GXYLT2 NAGK RAMP1 FGF13 IL17RD EXD1 SPMIP4
